Pemetrexed_HS-578T
Homo sapiens, Harmonizome dataset Tahoe Therapeutics Tahoe 100M Perturbation Atlas

Pemetrexed perturbation in HS-578T cell line (Tahoe Therapeutics)

Set type: drug perturbation
Association: gene-drug perturbation associations by differential expression of gene following drug perturbation
Measurement: gene expression by RNA-seq

Increased expression (100):
- FN1 (fibronectin 1)
- COL6A3 (collagen type VI alpha 3 chain)
- SERPINE1 (serpin family E member 1)
- MYH9 (myosin heavy chain 9)
- TRIO (trio Rho guanine nucleotide exchange factor)
- ATP13A3 (ATPase 13A3)
- SMAD3 (SMAD family member 3)
- LOXL2 (lysyl oxidase like 2)
- KLF7 (KLF transcription factor 7)
- ELL2 (elongation factor for RNA polymerase II 2)
- DPYSL3 (dihydropyrimidinase like 3)
- SPTBN1 (spectrin beta, non-erythrocytic 1)
- PLEC (plectin)
- UBR5 (ubiquitin protein ligase E3 component n-recognin 5)
- ITGA2 (integrin subunit alpha 2)
- ARRDC3 (arrestin domain containing 3)
- MTSS1 (MTSS I-BAR domain containing 1)
- ITGA5 (integrin subunit alpha 5)
- FLNA (filamin A)
- STAT1 (signal transducer and activator of transcription 1)
- RERE (arginine-glutamic acid dipeptide repeats)
- SPAG9 (sperm associated antigen 9)
- TNIP1 (TNFAIP3 interacting protein 1)
- STC1 (stanniocalcin 1)
- PRELID2 (PRELI domain containing 2)
- ADAM9 (ADAM metallopeptidase domain 9)
- TOP2A (DNA topoisomerase II alpha)
- ARHGAP29 (Rho GTPase activating protein 29)
- LAMC1 (laminin subunit gamma 1)
- KDM7A (lysine demethylase 7A)
- BHLHE40 (basic helix-loop-helix family member e40)
- VEGFA (vascular endothelial growth factor A)
- ANTXR2 (ANTXR cell adhesion molecule 2)
- APP (amyloid beta precursor protein)
- ICAM1 (intercellular adhesion molecule 1)
- NR3C1 (nuclear receptor subfamily 3 group C member 1)
- MAP4K4 (mitogen-activated protein kinase kinase kinase kinase 4)
- GRB10 (growth factor receptor bound protein 10)
- PABPC1 (poly(A) binding protein cytoplasmic 1)
- NAV2 (neuron navigator 2)
- ERRFI1 (ERBB receptor feedback inhibitor 1)
- TFPI (tissue factor pathway inhibitor)
- SHB (SH2 domain containing adaptor protein B)
- MAP1B (microtubule associated protein 1B)
- SLC6A6 (solute carrier family 6 member 6)
- AMPD3 (adenosine monophosphate deaminase 3)
- PPFIBP1 (PPFIB scaffold protein 1)
- ADAM12 (ADAM metallopeptidase domain 12)
- SEPTIN9 (septin 9)
- ECT2 (epithelial cell transforming 2)
- TM4SF1 (transmembrane 4 L six family member 1)
- KMT2E (lysine methyltransferase 2E (inactive))
- FLNB (filamin B)
- MICAL2 (microtubule associated monooxygenase, calponin and LIM domain containing 2)
- ECE1 (endothelin converting enzyme 1)
- ADAM17 (ADAM metallopeptidase domain 17)
- ST3GAL1 (ST3 beta-galactoside alpha-2,3-sialyltransferase 1)
- SMC4 (structural maintenance of chromosomes 4)
- CENPF (centromere protein F)
- HAS2 (hyaluronan synthase 2)
- CKAP5 (cytoskeleton associated protein 5)
- ANLN (anillin, actin binding protein)
- ACTN4 (actinin alpha 4)
- YEATS2 (YEATS domain containing 2)
- RIPK2 (receptor interacting serine/threonine kinase 2)
- SOCS5 (suppressor of cytokine signaling 5)
- DYNC1H1 (dynein cytoplasmic 1 heavy chain 1)
- RARB (retinoic acid receptor beta)
- ANO6 (anoctamin 6)
- ESYT2 (extended synaptotagmin 2)
- RNF220 (ring finger protein 220)
- FAT1 (FAT atypical cadherin 1)
- PDE10A (phosphodiesterase 10A)
- UBA6 (ubiquitin like modifier activating enzyme 6)
- PARP14 (poly(ADP-ribose) polymerase family member 14)
- MKI67 (marker of proliferation Ki-67)
- AFAP1 (actin filament associated protein 1)
- ITPR2 (inositol 1,4,5-trisphosphate receptor type 2)
- CD44 (CD44 molecule (IN blood group))
- PTPRJ (protein tyrosine phosphatase receptor type J)
- PAPPA (pappalysin 1)
- KIAA1217 (KIAA1217)
- TNFRSF10B (TNF receptor superfamily member 10b)
- AXL (AXL receptor tyrosine kinase)
- DLG1 (discs large MAGUK scaffold protein 1)
- ABLIM3 (actin binding LIM protein family member 3)
- SPTAN1 (spectrin alpha, non-erythrocytic 1)
- DST (dystonin)
- YWHAQ (tyrosine 3-monooxygenase/tryptophan 5-monooxygenase activation protein theta)
- SBF2 (SET binding factor 2)
- MBOAT2 (membrane bound glycerophospholipid O-acyltransferase 2)
- COL6A1 (collagen type VI alpha 1 chain)
- INHBA (inhibin subunit beta A)
- KLF6 (KLF transcription factor 6)
- PRKCSH (PRKCSH beta subunit of glucosidase II)
- XPO1 (exportin 1)
- JMJD1C (jumonji domain containing 1C)
- ATP2C1 (ATPase secretory pathway Ca2+ transporting 1)
- YWHAZ (tyrosine 3-monooxygenase/tryptophan 5-monooxygenase activation protein zeta)
- TIMP3 (TIMP metallopeptidase inhibitor 3)

Decreased expression (100):
- HSPA5 (heat shock protein family A (Hsp70) member 5)
- GAPDH (glyceraldehyde-3-phosphate dehydrogenase)
- MT2A (metallothionein 2A)
- IGFBP3 (insulin like growth factor binding protein 3)
- COL1A1 (collagen type I alpha 1 chain)
- TMSB10 (thymosin beta 10)
- VIM (vimentin)
- CDH13 (cadherin 13)
- SPARC (secreted protein acidic and cysteine rich)
- HSP90B1 (heat shock protein 90 beta family member 1)
- RPS8 (ribosomal protein S8)
- FTL (ferritin light chain)
- NDRG1 (N-myc downstream regulated 1)
- RPL35A (ribosomal protein L35a)
- IER3 (immediate early response 3)
- NKAIN3 (sodium/potassium transporting ATPase interacting 3)
- RPS6 (ribosomal protein S6)
- ACTG1 (actin gamma 1)
- RPS19 (ribosomal protein S19)
- PTMA (prothymosin alpha)
- RPL11 (ribosomal protein L11)
- EIF1 (eukaryotic translation initiation factor 1)
- LGALS1 (galectin 1)
- ZSWIM6 (zinc finger SWIM-type containing 6)
- RPL5 (ribosomal protein L5)
- RPL23 (ribosomal protein L23)
- RAB2A (RAB2A, member RAS oncogene family)
- RPS3 (ribosomal protein S3)
- RPL28 (ribosomal protein L28)
- GBE1 (1,4-alpha-glucan branching enzyme 1)
- TGFBI (transforming growth factor beta induced)
- RPL12 (ribosomal protein L12)
- TPT1 (tumor protein, translationally-controlled 1)
- RPL37A (ribosomal protein L37a)
- CALR (calreticulin)
- RPL26 (ribosomal protein L26)
- RPL36 (ribosomal protein L36)
- RPL30 (ribosomal protein L30)
- RPLP1 (ribosomal protein lateral stalk subunit P1)
- COL1A2 (collagen type I alpha 2 chain)
- RACK1 (receptor for activated C kinase 1)
- SPOCK1 (SPARC (osteonectin), cwcv and kazal like domains proteoglycan 1)
- S100A9 (S100 calcium binding protein A9)
- MTDH (metadherin)
- TRPS1 (transcriptional repressor GATA binding 1)
- LOX (lysyl oxidase)
- RPLP2 (ribosomal protein lateral stalk subunit P2)
- RPS12 (ribosomal protein S12)
- GNB1 (G protein subunit beta 1)
- FBN1 (fibrillin 1)
- ANKRD11 (ankyrin repeat domain 11)
- HLA-B (major histocompatibility complex, class I, B)
- RPL34 (ribosomal protein L34)
- PSD3 (pleckstrin and Sec7 domain containing 3)
- SQSTM1 (sequestosome 1)
- NALF1 (NALCN channel auxiliary factor 1)
- P4HB (prolyl 4-hydroxylase subunit beta)
- MAGI2 (membrane associated guanylate kinase, WW and PDZ domain containing 2)
- TTC3 (tetratricopeptide repeat domain 3)
- RPL7 (ribosomal protein L7)
- BNIP3L (BCL2 interacting protein 3 like)
- TMEM158 (transmembrane protein 158)
- DPYD (dihydropyrimidine dehydrogenase)
- RPS20 (ribosomal protein S20)
- RABGEF1 (RAB guanine nucleotide exchange factor 1)
- RPL8 (ribosomal protein L8)
- RPL17-C18orf32 (RPL17-C18orf32 readthrough)
- RPL31 (ribosomal protein L31)
- EEF1D (eukaryotic translation elongation factor 1 delta)
- LIMS1 (LIM zinc finger domain containing 1)
- IARS1 (isoleucyl-tRNA synthetase 1)
- NEK10 (NIMA related kinase 10)
- RPS16 (ribosomal protein S16)
- SPDYA (speedy/RINGO cell cycle regulator family member A)
- RPS5 (ribosomal protein S5)
- ENO1 (enolase 1)
- RPL19 (ribosomal protein L19)
- RPL37 (ribosomal protein L37)
- B2M (beta-2-microglobulin)
- FTH1 (ferritin heavy chain 1)
- RPS13 (ribosomal protein S13)
- RPLP0 (ribosomal protein lateral stalk subunit P0)
- RPS24 (ribosomal protein S24)
- ZFAND3 (zinc finger AN1-type containing 3)
- ZBTB20 (zinc finger and BTB domain containing 20)
- EGR1 (early growth response 1)
- NAP1L1 (nucleosome assembly protein 1 like 1)
- UQCRB (ubiquinol-cytochrome c reductase binding protein)
- RPL9 (ribosomal protein L9)
- COL5A1 (collagen type V alpha 1 chain)
- ADAMTS6 (ADAM metallopeptidase with thrombospondin type 1 motif 6)
- RND3 (Rho family GTPase 3)
- DGKI (diacylglycerol kinase iota)
- MARCKS (myristoylated alanine rich protein kinase C substrate)
- RPS14 (ribosomal protein S14)
- GOLGB1 (golgin B1)
- MT1X (metallothionein 1X)
- HM13 (histocompatibility minor 13)
- RPL18 (ribosomal protein L18)
- RPS25 (ribosomal protein S25)
